Organism: Homo sapiens
Source: CM4AI KOLF21J CRISPRi Gene Perturbation Atlas, Harmonizome

Up-regulated genes (224):
MESP2, HS3ST1, PCDHA11, KCNRG, MAGED4, FOXS1, MYPN, KIAA1614, SHC3, TRIM67, UBL3, CACNG1, ZIC2, PAX2, ITGA5, HNF1A, TSSK1B, ANGPTL6, FBXO15, AGAP2, SKOR1, KL, DMP1, NKX2-6, PIWIL3,
SPMIP9, HNRNPLL, RTL5, VSIR, IDUA, SLC39A5, TLR6, CLCF1, SAA2, HSP90AB1, ROM1, FCER2, CXCL16, KGD4, SPRR1B, NPAS4, F2RL3, MTMR11, BATF2, SRXN1, GOLGA6C, FXYD3, ISM2, OR52N4, LRRC71,
TTLL8, CRIP1, CST11, TNFSF10, GJB3, LOC114841035, ALLC, TNR, WEE2, NPC1L1, NAPA, GPT, TMPRSS4, OLFML1, CATSPERH, TRPV5, GOSR1, DSP, WFDC1, DEPDC5, FIBIN, FBXO39, TSSK3, GAGE10, CDHR4,
HSP90AA1, CSMD3, PGBDF, SHISAL1, ODAD1, ANXA10, LHFPL6, HRH2, MPL, PRKCH, NEK6, SESTD1, HRH4, IQCF1, C2CD4A, PRAP1, CDC25A, RGCC, DSPP, SLC5A7, PPP1R3D, CYP27C1, PGA5, ISL2, SH3BP2,
GTF2A1, TMPRSS7, SCAF4, CFAP299, IGLON5, COLEC10, TEKT5, GARIN6, LCNL1, PCDHGA2, PHF8, C10orf67, CCDC87, NUGGC, NPR3, OR5H6, SLC28A2, MTTP, IRF2, CETN1, ALS2, OVOL1, MAMLD1, KIAA1755, CIBAR2,
DDX28, GPR26, MAB21L2, WNT9B, SMIM17, IHO1, LRRIQ4, SOCS7, GPR55, ANXA2R, KLF9, ADAM18, ITGA10, RTN4RL1, NMUR2, GAB4, RPL3L, CLEC4M, HBZ, ARHGEF15, ZNF160, CCNO, MAMDC4, OR56A4, PENK,
COX7B2, SPTBN1, BSND, APOBEC3B, DLX4, RASSF9, VCX3B, DOK3, CTSS, ERAP2, OR7D2, FCMR, TSSK4, CYP2F1, TIMP3, SRD5A2, PRSS21, PITX3, RNASE10, DCUN1D2, SIN3B, FAM240A, RFTN2, SPMIP2, HSPB2,
GOLGA6D, BTBD19, PTPRQ, SRL, PRSS22, LOC124906010, ZNF555, TMEM151A, PON2, KLF1, B3GNT9, LRRC63, H4C12, GBP4, VPS25, MEIOB, RNF103, PAH, ZNF844, RSPH6A, DDI1, RXFP2, CCDC27, UCN, WFDC6,
FGFBP2, DUXB, TMEM100, RORC, ALOX15B, BPI, LVRN, ROPN1, GCKR, OR14J1, SNPH, PIP4P1, BAHCC1, CDK5R2, TUBB1, KCNJ9, XPR1, CFAP107, XDH, ELOVL1, CAMSAP1, MED23, ETS2, CYP2D6

Silenced gene: HSPH1
